# nizatidine-5406

Organism: Homo sapiens
Source: Harmonizome dataset CMAP Signatures of Differentially Expressed Genes for Small Molecules
Set type: small molecule perturbation
Association: gene-small molecule associations by differential expression of gene following small molecule perturbation
Measurement: gene expression by microarray

Increased expression (99):
- ACADS (acyl-CoA dehydrogenase short chain)
- ACRV1 (acrosomal vesicle protein 1)
- ADAMTS9 (ADAM metallopeptidase with thrombospondin type 1 motif 9)
- ADGRB3 (adhesion G protein-coupled receptor B3)
- AHI1 (Abelson helper integration site 1)
- AK1 (adenylate kinase 1)
- APOC1 (apolipoprotein C1)
- ARHGDIB (Rho GDP dissociation inhibitor beta)
- ARK2N (arkadia (RNF111) N-terminal like PKA signaling regulator 2N)
- ATP10B (ATPase phospholipid transporting 10B (putative))
- C8orf44 (chromosome 8 putative open reading frame 44)
- CCPG1 (cell cycle progression 1)
- CDC42 (cell division cycle 42)
- CDH10 (cadherin 10)
- CDKN1C (cyclin dependent kinase inhibitor 1C)
- CLMN (calmin)
- CLPS (colipase)
- CLTC (clathrin heavy chain)
- COMMD4 (COMM domain containing 4)
- CORO7 (coronin 7)
- CREBZF (CREB/ATF bZIP transcription factor)
- CRKL (CRK like proto-oncogene, adaptor protein)
- CTNS (cystinosin, lysosomal cystine transporter)
- CTSZ (cathepsin Z)
- DTNA (dystrobrevin alpha)
- ELL (elongation factor for RNA polymerase II)
- EPHA3 (EPH receptor A3)
- ERO1B (endoplasmic reticulum oxidoreductase 1 beta)
- FAXDC2 (fatty acid hydroxylase domain containing 2)
- FBXL7 (F-box and leucine rich repeat protein 7)
- FBXO11 (F-box protein 11)
- FBXO9 (F-box protein 9)
- FHL1 (four and a half LIM domains 1)
- FXYD5 (FXYD domain containing ion transport regulator 5)
- GM2A (ganglioside GM2 activator)
- GPATCH4 (G-patch domain containing 4 (gene/pseudogene))
- GPNMB (glycoprotein nmb)
- GPR137 (G protein-coupled receptor 137)
- HFE (homeostatic iron regulator)
- HGF (hepatocyte growth factor)
- IFIH1 (interferon induced with helicase C domain 1)
- IFIT1 (interferon induced protein with tetratricopeptide repeats 1)
- ISG20L2 (interferon stimulated exonuclease gene 20 like 2)
- ITPR1 (inositol 1,4,5-trisphosphate receptor type 1)
- JMJD4 (jumonji domain containing 4)
- LINC00472 (long independently transcribed non-coding RNA 472)
- LINC01587 (long independently transcribed non-coding RNA 1587)
- LINC03124 (long independently transcribed non-coding RNA 3124)
- LRRC15 (leucine rich repeat containing 15)
- MAP2K5 (mitogen-activated protein kinase kinase 5)
- MGAT4C (MGAT4 family member C)
- MTAP (methylthioadenosine phosphorylase)
- MYB (MYB proto-oncogene, transcription factor)
- NEK1 (NIMA related kinase 1)
- NKX6-1 (NK6 homeobox 1)
- NUP54 (nucleoporin 54)
- NXPH4 (neurexophilin 4)
- PAFAH2 (platelet activating factor acetylhydrolase 2)
- PDCL (phosducin like)
- PLA2G6 (phospholipase A2 group VI)
- PLAAT2 (phospholipase A and acyltransferase 2)
- PLEKHS1 (pleckstrin homology domain containing S1)
- PLK3 (polo like kinase 3)
- POU4F1 (POU class 4 homeobox 1)
- PRB1 (proline rich protein BstNI subfamily 1)
- PRKAA1 (protein kinase AMP-activated catalytic subunit alpha 1)
- PRND (prion like protein doppel)
- PRUNE2 (prune homolog 2 with BCH domain)
- RAD52 (RAD52 DNA repair protein)
- RGS6 (regulator of G protein signaling 6)
- RRH (retinal pigment epithelium-derived rhodopsin homolog)
- SGCB (sarcoglycan beta)
- SIK3 (SIK family kinase 3)
- SMARCD3 (SWI/SNF related BAF chromatin remodeling complex subunit D3)
- SMC1A (structural maintenance of chromosomes 1A)
- SOX30 (SRY-box transcription factor 30)
- SRD5A3 (steroid 5 alpha-reductase 3)
- STC1 (stanniocalcin 1)
- SUMO1 (small ubiquitin like modifier 1)
- SYNDIG1 (synapse differentiation inducing 1)
- TBL2 (transducin beta like 2)
- TECPR2 (tectonin beta-propeller repeat containing 2)
- TICAM1 (TIR domain containing adaptor molecule 1)
- TNFRSF8 (TNF receptor superfamily member 8)
- TP53I11 (tumor protein p53 inducible protein 11)
- TRAV8-3 (T cell receptor alpha variable 8-3)
- TTC38 (tetratricopeptide repeat domain 38)
- UCHL1 (ubiquitin C-terminal hydrolase L1)
- VEZT (vezatin, adherens junctions transmembrane protein)
- WDFY3 (WD repeat and FYVE domain containing 3)
- WIZ (WIZ zinc finger)
- WNT16 (Wnt family member 16)
- YIPF4 (Yip1 domain family member 4)
- ZFP36L2 (ZFP36 like 2 zinc finger CCCH-type)
- ZIC3 (Zic family zinc finger 3)
- ZNF324 (zinc finger protein 324)
- ZNF484 (zinc finger protein 484)
- ZNF609 (zinc finger protein 609)
- ZNF639 (zinc finger protein 639)

Decreased expression (99):
KRT13, APOLD1, VCPIP1, TTLL1, CHRM3, SAYSD1, MUL1, ERN2, TRAIP, GNA14, SPTBN5, GCNT2, RAD54L2, NDOR1, IFT54, CYP4F11, NPM3, BLNK, SERPINA5, PSD4, CHST8, ZNF205, HDAC11, S100A9, MATK,
SIGLEC15, PRODH, PAQR6, DHRS3, TRPV6, PIM1, WFDC2, CNGB3, VEGFB, DET1, MMP15, UBE2O, B3GALT4, BTBD2, CIC, UBTD1, DSCAM, KLF2, SETD1A, IFITM1, BRINP2, PLEKHA6, CUZD1, ZNF606, GJA9,
HDAC5, CBX7, GPR143, SAMD9, ABCA12, AEBP1, CLIC2, ETV6, TENT5C, ARMC7, LRP2, DOC2A, ENTPD5, MYOZ3, RNF122, PCDHA6, DZANK1, HOXC10, BAP1, MAP4K2, DIXDC1, TET3, PTPRCAP, STARD13, ARHGDIG,
ETNK2, IRF1, SLC12A6, MYO1E, CLEC4E, RSPH14, SPAG4, AKR1B10, EPPK1, H1-3, WDR25, NLRX1, ACTL8, IFI27, B9D2, AGO1, GAS2, ZNF506, ZBED1, ZNF254, UNC119, MAP3K1, NHERF2, KRT15
